Organism: Homo sapiens
Source: Enrichr library RNAseq Automatic GEO Signatures Human
Set type: genes differentially expressed between conditions of a GEO RNA-seq study

Up-regulated or higher (250):
ZNFX1, EZR, MICAL1, SAMD12, RP11-1223D19.2, CEACAM6, MXD4, MYO1B, TUFT1, KIAA0513, PARP12, DMPK, SYK, ZSWIM4, PAPLN, ZSWIM5, FEZ2, EML1, CTD-2140B24.4, ACKR2, MCRIP1, TNIK, COMMD4, PCDHA6, NINL,
LY75-CD302, HLA-DQB1, TNIP1, TPM1, SERPINH1, CYP4B1, PCDHB2, SLC12A4, CRTAP, ARHGEF40, SLC25A4, PCDHA11, TSPYL1, FLOT2, MCF2L, CORO7-PAM16, MYOF, NES, FARP1, MOV10, TMEM229B, THNSL2, CAMK1D, LRRC37A16P, SERHL2,
PMEPA1, CNP, FN1, CENPB, GPRC5A, KLC3, PGM5, ABCC11, NDUFC2-KCTD14, ZNF358, GGT7, AC243945.1, BMP7, SIGLEC6, COXFA4L3, GASK1A, APMAP, SACK1G, ATP13A5, H3P16, CLU, RCOR2, NECTIN4, TAPBPL, DCLK2,
CD163L1, INAVA, SERP2, KRT15, SEMA4F, NLRP1, RHPN1, TRAFD1, VLDLR, IVL, CPA4, FAAH, STON1-GTF2A1L, DNAJC12, HOMER3, LLFOS-48D6.2, HNRNPA3P6, HLA-B, QDPR, SERPINE1, PSG4, VSTM2L, KRT87P, DTX3L, RNF43,
ITGAM, AC002985.3, RNASET2, EDN2, DDIT4, GSN, STAP2, PPL, CTC-398G3.6, COL5A1, XXCOS-LUCA11.5, PRKCZ, GRN, OLFM4, NEDD8-MDP1, KRT80, OGFR, GABRA3, SOX4, TMSB4X, CAMK2D, MYL6, CST6, CCDC92, NT5E,
PRSS23, TAP1, BCL7C, MGMT, PPP1R14C, MUC20, KRT4, TANC2, CYTH3, JUN, ABCA3, FOLH1, TRPV6, TMEM40, ALDOAP2, LHFPL6, VAT1L, LGALS3BP, PRKAR1B, GIPC1, MALL, DYNLT1, GRB10, HOMER2, TRIM39-RPP21,
DDRGK1, PKIG, PNRC1, SERPINB6, CPE, RAB32, TRO, CDKN2A, CYTH1, TXNIP, DKK1, AP003419.11, HLA-C, IFI35, ATF3, C1orf115, SCN8A, WDTC1, IRF1, HIPK2, TACSTD2, PSMB8, RTL8C, PWP2, CALCOCO1,
CYP4Z2P, GNA14, SLC27A2, PLAAT4, LCN2, GABARAPL1, ANXA3, LBH, BFSP1, CDCP1, RHBDL2, TM4SF1, TESK2, PHLDB1, TRANK1, TAX1BP3, MARCKS, B4GALNT4, TBC1D16, CCDC146, CRABP2, OSTM1, LDAF1, PLAUR, PLA2G4C,
HLA-A, SYTL2, RP1-317E23.6, DCTD, SDCBP2, ITPKB, HOXC13, RHOC, BACE1, SMAD3, B4GAT1, C1orf105, AZGP1, CH507-9B2.4, PLAAT3, TSPYL5, LCP1, CAPN13, ABHD4, FRAS1, MAGED2, LMO7, CTD-2192J16.17, IGFBP5, RRP7BP,
CLEC3B, HDAC7, BACE2, EPHB2, ZNF559-ZNF177, MYH14, MARCKSL1, OPTN, ZNF497, PBX3, UBA7, ECHDC2, TCHHL1, TFPT, CAPN8, TIMP2, OAS3, MYZAP, PARP9, MARCHF9, ANOS1, GFOD3P, FAM25A, AAMDC, SPINDOC

Down-regulated or lower (250):
ABCE1, AC009022.1, ACO2, ACSBG1, ADGRA3, ADSS2, AHCTF1, AKR7A3, ALDH1A1, AOC1, APOD, ARFGAP3, ARHGAP5, ARMC10P1, ARV1, ATP11A, ATP1A3, BCL2L2-PABPN1, BGN, BMS1P8, BPNT2, BRIX1, C18orf54, CA8, CABYR,
CARD10, CARNMT1, CCNA1, CCSAP, CD46, CDK14, CDK3, CEND1, CH17-431G21.1, CHAC2, CHML, CHORDC1, CIP2A, CKAP2L, CMBL, COPS2, CPNE8, CPS1, CTDSPL2, CTNNAL1, DBF4, DDC, DEPDC1, DHFR, DLAT,
DPY19L2P2, DTD2, E2F8, EFEMP1, EGR1, EIF2A, ETV4, EXOC3L4, EXOC5, FAM178B, FAM3C, FAM91A1, FANCM, FBP1, FCHO2, FGFR3, FIGNL1, FOXN2, FREM2, G2E3, GABRG2, GASK1B, GATA2, GLDC, GNA13,
GNE, GPD2, GPR75-ASB3, GPRIN3, GPX2, H1-0, HAUS6, HBA2, HEATR5A, HECTD1, HERC2P4, HIC2, HMGXB4, HPGD, HSPA4L, HYAL1, ICE2, ID2, ID4, IDH3A, IGFBP2, IKZF5, IL15, IL22RA2, IPMK,
KB-1592A4.16, KCNH2, KCTD12, KCTD3, KIAA0586, KIAA1143, KIF18A, KIF5C, KPNA3, KRT81, KRT86, LINGO1, LMAN1, LPCAT2, LY6D, LYPD5, LYPLA1, MAD2L1, MCC, MED9, MET, MGAT5B, MMP16, MOB4, MSH2,
MTFP1, MTMR6, MUC1, MUC5B, MXRA5, MYLK3, MYRF, MZT1, NCCRP1, NCR3LG1, NDFIP2, NECTIN3, NLGN4X, NPAP1P3, NR4A1, NSMAF, NSUN2, NT5C3A, NUBPL, NUP160, NUP50, NUP58, ODC1, OPLAH, ORM1,
PALS2, PDZD2, PHTF2, PKP1, PLCL2, PLEKHH1, PNPT1, PODXL, POLR3G, PPAT, PRAME, PRELID3B, PRKG1, PRKX, PRR14L, PSAPL1, PTBP3, PUM2, PUS7, PWWP3B, RAC2, RALGAPA1, RAPGEF5, RBAK-RBAKDN, RDH11,
RGMA, RIMOC1, RMI1, RNASEH1P1, RORC, RP11-10O17.1, RP11-402P6.15, RP4-614O4.11, RPAP3, RPS6KA5, RSBN1L, SASS6, SCD, SCFD1, SCIN, SCML2, SDHAF3, SEPTIN3, SERTAD4, SIRPA, SKIC3, SLC12A3, SLC16A3, SLC16A5, SLC1A3,
SLC25A46, SLC2A10, SLC30A5, SLC38A2, SLC49A3, SLC5A3, SLC71A1, SLC9A6, SLCO4A1, SMIM13, SP3, SPOPL, SRGAP2C, STPG4, STRA6, STRN3, SUCLA2, SVIL, TAFA5, TBC1D31, TBC1D4, TENM1, TFAM, TFAP2B, THEM5,
TMED7, TMEM135, TMEM167A, TMEM168, TMEM267, TMEM38B, TNFRSF18, TRAPPC8, TRPV3, UBA2, UBE2E2, UCHL5, UHMK1, WDR36, XAGE2, XPNPEP3, XPO1, YTHDC2, ZDHHC20, ZNF180, ZNF264, ZNF300, ZNF367, ZNF542P, ZNF80

Gene list: Talen-Based Mir-141 Mir-200C Sk-Br-3 GSE51217 2
Study: GSE51217
